Organism: Mus musculus
Source: Enrichr library RNAseq Automatic GEO Signatures Mouse
Set type: genes differentially expressed between conditions of a GEO RNA-seq study

Up-regulated or higher (250):
Mknk2 Aox1 Tlcd1 B3galt2 Ncoa4 Ndufs1 Akt2 Ces1d Acad11 Cfd Slc25a25 Lfng Taldo1 Fgfr1 Sult1a1 Fdps Uqcrc2 Vsir Tbc1d24 Slc27a1 Mgll Etfa Hcar1 Gm29216 Cd36
Acat1 Blcap Acly Fabp4 Fh1 Atp2b4 Ndufs2 Marveld1 Abcd2 Acads Arl4a Syn2 Ca5b mt-Nd4l Tm7sf2 Rnf24 Retn Nsdhl Eci1 Ces1f MARC2 Cox8b Ndufs3 Dock11 Prxl2a
Lrtm1 Sort1 Adcy6 Idh3b mt-Atp8 Gm57858 Letm1 Thrsp Myh10 Pyroxd2 Nat8l Abhd15 Bckdha Retsat Adrb3 Lipe Cluh Nol6 Apmap Acadvl Pcyt2 Anxa5 Ndufa9 Ywhab Gnpat
Mc2r Pdhb Tmt1a Psma1 Dnajc15 Cox4i1 Hadh Sdhb Sik2 2010003K11Rik Acsl1 Sncg B2m Ndufa10 H2-K1 Dgat1 Abcb8 Pcx Aldh3b2 Fitm2 Smoc1 mt-Nd1 A530016L24Rik Miga2 Uqcr10
Pnpla3 Cycs Cs Pfkfb1 Pck1 Aatk Hadha Pfkfb3 Dhrs7b Gcsh Lpcat3 mt-Co2 Ncan Adig Ogdh Ankef1 Dlst Lpl Wdr6 Tst Acaca Vgll4 Prkar2b Phgdh Xrcc3
Ndufs8 Aifm2 Tnxb mt-Nd4 Aco2 Cidec Sdha Gpt Abca2 Cmbl Ifi27 Agpat2 Aqp2 Ctcfl Irs1 Slc25a19 Adamts9 Vnn3 Pygb Lrrc39 Gpd1 Immt Dmpk Adam12 Nr1h3
Atp5f1b Adipoq Uqcrc1 Nos3 Dglucy Cat Klb Pccb Pwwp3a Pla2g6 Trpv1 mt-Co1 Ndufb8 mt-Cytb Gpat3 Por Arxes2 Ldhb Ubd Gstz1 Acacb Dhcr24 Mmd Cdkn2c Ppip5k1
Ppp2r1b Aldh6a1 Tns1 Ndufv1 Trabd2b Sod3 Adhfe1 Cbr2 Mlxipl Ca3 Hspa12a Gm28438 Raf1 Nabp1 Cdo1 Tmem179 Acad12 Mmab Mtch2 Klhl2 Dgat2 Lgals12 Crat Aco1 Aqp7
Etfdh Stom Dhrs4 Siglec1 Cox7b Atp1a2 Sh3pxd2a Acadm mt-Nd5 Scd1 Noct Mcam H2-D1 Pxdn Sdhd Ganc Myh11 Cox6a1 Plaat3 Uck1 Tshr S100a1 Ralgapa2 Bscl2 Hipk2
Cav1 Orm1 Mccc2 Tmem120a Atp5f1a mt-Co3 Aoc3 Ndufb10 Slc25a44 Echs1 Gypc Npnt Suclg1 Clstn3 Mrap Idh3g mt-Nd6 mt-Atp6 Sdhc Pcca Mdh2 Lrig1 Fasn Tmem120b Slc36a2

Down-regulated or lower (250):
Acvr1b, Adgrf5, Adm, Ago2, Ahnak2, Akt3, Aldh1l2, Ampd3, Ankrd37, Arfgap3, Arhgap10, Arhgdib, Arhgef17, Arrdc3, Asph, Atf4, B4galt5, Bcl3, Bhlhe40, Bicc1, Bltp3b, Bri3bp, C1s1, C4b, Ca9,
Capg, Ccdc6, Ccdc85b, Ccn1, Cd109, Cd47, Cdc42ep3, Cdc42se1, Cdk18, Cdkn1b, Cdr2l, Cdsn, Chchd10, Cish, Clic1, Clip3, Col12a1, Col16a1, Col1a2, Col28a1, Col6a3, Cx3cl1, Cxcl12, Cyb5r1, Cyp1b1,
Cyp26b1, Dclk1, Ddit3, Ddit4, Ddr2, Depp1, Dnm1, Dse, Dusp5, Ednra, Eef1g, Eeig2, Efemp2, Egln1, Eif1a, Eif2s2, Eif4b, Elf4, Emilin1, Enah, Eno2, Epb41l3, Eps8, Erlin1, Ern1,
Ero1a, Ets2, F2r, Fam117b, Fbln2, Fn1, Fndc3b, Fosl1, Fosl2, Foxj3, Foxred2, Fscn1, Gas2l3, Gas6, Gcnt2, Ggta1, Ghrh, Gm10275, Gm15280, Gm15500, Gna13, Got2, Gpc6, Gpr15lg, Grem1,
Grem2, Hilpda, Hivep3, Hk1, Hmox1, Cpd, Hp, Hsp90ab1, Hspa5, Iars1, Ier3, Igf1r, Il1r1, Il6st, Ipo7, Isg20, Itga5, Jade3, Jak2, Jcad, Jmjd1c, Junb, Kctd15, Khnyn, Kif21b,
Klf4, Ksr1, Lamc1, Limk1, Litaf, Lox, Lrp1, Lsm14a, Ly6c1, Map3k1, Map4, Medag, Mmp11, Mmp14, Mmp2, Mrc2, Msn, Mt1, Mt2, Mthfd1l, Ncam1, Ndrg1, Nectin2, Nek6, Niban2,
Npm1, Nrbf2, Numbl, Osmr, P4ha1, P4ha2, P4hb, Palld, Pck2, Pcolce, Peg10, Plekha2, Plod2, Plp2, Pltp, Ppp1r15a, Ppp1r3b, Prkab2, Ptgs1, Rara, Rasl11a, Rbms1, Rbpj, Rpl10, Rpl10-ps3,
Rpl17, Rpl22, Rpl4, Rps23, Rtn4rl2, Runx2, Rusc2, Sars1, Sbf2, Sbno2, Sbsn, Scpep1, Sdc3, Sdc4, Sec24d, Sel1l, Septin8, Serpinb6a, Serpine1, Setd5, Sfxn3, Sik1, Slc2a1, Slc39a14, Slc7a1,
Slc7a5, Snai1, Soat1, Socs3, Sox12, Spcs3, Spidr, Ssc5d, St6gal1, St6galnac6, Stambpl1, Stat3, Stt3b, Svep1, Synj2, Tagln2, Tbrg1, Tcp1, Tgfbr2, Tgif1, Thy1, Ticam1, Tinagl1, Tmem176a, Tmem176b,
Tmem45a, Tmpo, Tmsb4x, Tnfaip2, Tpm1, Tpm4, Tram2, Trim47, Tspan4, Tubb5, Txnip, Uck2, Ugcg, Ugdh, Uhrf2, Unc5b, Vat1, Vcan, Vim, Vopp1, Wsb1, Xpo1, Zfp516, Zkscan17, Zyx

Gene set: Provides Insights Pancreas Tumor-Educated GSE123939 1
Study: GSE123939
